Set: BAY1125976_SW 1271
Species: Homo sapiens
Database: Harmonizome dataset Tahoe Therapeutics Tahoe 100M Perturbation Atlas
Description: BAY1125976 perturbation in SW 1271 cell line (Tahoe Therapeutics)
Set type: drug perturbation
Association: gene-drug perturbation associations by differential expression of gene following drug perturbation
Measurement: gene expression by RNA-seq

Increased expression (100):
VIM AKAP12 ENO1 HSP90AA1 HSP90AB1 HSP90B1 MYH9 ANGPTL4 PPP1R15A DST CRIM1 SVIL SMAD3 SRRM2 NAP1L1 CALM2 TRIO ANXA1 HNRNPA2B1 MSN SET HNRNPU UACA HIVEP2 CALM1
PLEC HSPD1 ANKRD28 HNRNPH1 RPS12 MBNL2 TPI1 TOP2A DNAJA1 DYNC1H1 TPR MBNL1 TJP2 RPS3 TXNIP MPRIP PGK1 GPRC5A RPL3 NIBAN2 SIK2 UBQLN1 EEF2 EIF4A1 BCAR3
NPM1 ASPH TPT1 TXNRD1 RBM25 CENPF RAB2A GIGYF2 CENPE EEF1G CANX APLP2 SQSTM1 SFPQ CUL3 EIF2S2 WHRN CDK6 KTN1 ESF1 ARRDC3 CEP250 LOC112694756 MKI67 SAMD4A
SEPTIN2 TPM3 GPHN NALF1 KIDINS220 FAR1 CRY1 RPL32 UBN2 EHBP1L1 AXL KCNN4 SUGP2 DNAJC7 PCLO IFIT2 THRAP3 PRPF40A SDCCAG8 ERGIC3 PRRC2C GAN JUN EXT1 SBF2

Decreased expression (100):
- GAPDH (glyceraldehyde-3-phosphate dehydrogenase)
- HMGA2 (high mobility group AT-hook 2)
- IGFBP3 (insulin like growth factor binding protein 3)
- PHLDB2 (pleckstrin homology like domain family B member 2)
- MT2A (metallothionein 2A)
- FNDC3B (fibronectin type III domain containing 3B)
- IGF2 (insulin like growth factor 2)
- DNER (delta/notch like EGF repeat containing)
- ZC3HAV1 (zinc finger CCCH-type containing, antiviral 1)
- RAB1A (RAB1A, member RAS oncogene family)
- SOD2 (superoxide dismutase 2)
- POLR2A (RNA polymerase II subunit A)
- EGR1 (early growth response 1)
- N4BP2L2 (NEDD4 binding protein 2 like 2)
- AGAP1 (ArfGAP with GTPase domain, ankyrin repeat and PH domain 1)
- BIRC6 (baculoviral IAP repeat containing 6)
- TAS2R14 (taste 2 receptor member 14)
- WSB1 (WD repeat and SOCS box containing 1)
- AP3B1 (adaptor related protein complex 3 subunit beta 1)
- OSMR (oncostatin M receptor)
- PRR16 (proline rich 16)
- FTL (ferritin light chain)
- TM4SF1 (transmembrane 4 L six family member 1)
- ERO1A (endoplasmic reticulum oxidoreductase 1 alpha)
- RAD51B (RAD51 paralog B)
- NAV2 (neuron navigator 2)
- NUFIP2 (nuclear FMR1 interacting protein 2)
- TAOK3 (TAO kinase 3)
- CCNH (cyclin H)
- COG5 (component of oligomeric golgi complex 5)
- RPS13 (ribosomal protein S13)
- HM13 (histocompatibility minor 13)
- NCOR1 (nuclear receptor corepressor 1)
- PCNX2 (pecanex 2)
- RPS29 (ribosomal protein S29)
- FBXO11 (F-box protein 11)
- DYNLRB1 (dynein light chain roadblock-type 1)
- UBE2E2 (ubiquitin conjugating enzyme E2 E2)
- GSK3B (glycogen synthase kinase 3 beta)
- PDE8A (phosphodiesterase 8A)
- MCL1 (MCL1 apoptosis regulator, BCL2 family member)
- NAMPT (nicotinamide phosphoribosyltransferase)
- PODXL (podocalyxin like)
- UBE2E1 (ubiquitin conjugating enzyme E2 E1)
- MTHFD1L (methylenetetrahydrofolate dehydrogenase (NADP+ dependent) 1 like)
- SMYD3 (SET and MYND domain containing 3)
- HSPA5 (heat shock protein family A (Hsp70) member 5)
- THSD4 (thrombospondin type 1 domain containing 4)
- SUPT3H (SPT3 homolog, SAGA and STAGA complex component)
- PCCA (propionyl-CoA carboxylase subunit alpha)
- CD44 (CD44 molecule (IN blood group))
- FTH1 (ferritin heavy chain 1)
- RALY (RALY heterogeneous nuclear ribonucleoprotein)
- ATG7 (autophagy related 7)
- SEMA3A (semaphorin 3A)
- ZBTB20 (zinc finger and BTB domain containing 20)
- ZBTB1 (zinc finger and BTB domain containing 1)
- MTDH (metadherin)
- FUS (FUS DNA/RNA binding protein)
- PCNX4 (pecanex 4)
- SEMA4B (semaphorin 4B)
- BBX (BBX high mobility group box domain containing)
- EGFR (epidermal growth factor receptor)
- FAM13B (family with sequence similarity 13 member B)
- UBR2 (ubiquitin protein ligase E3 component n-recognin 2)
- PIBF1 (progesterone immunomodulatory binding factor 1)
- PAFAH1B1 (platelet activating factor acetylhydrolase 1b regulatory subunit 1)
- VCL (vinculin)
- IARS1 (isoleucyl-tRNA synthetase 1)
- UBE2D3 (ubiquitin conjugating enzyme E2 D3)
- CCDC138 (coiled-coil domain containing 138)
- VDAC1 (voltage dependent anion channel 1)
- IMMP2L (inner mitochondrial membrane peptidase subunit 2)
- NFAT5 (nuclear factor of activated T cells 5)
- AKT3 (AKT serine/threonine kinase 3)
- MMP1 (matrix metallopeptidase 1)
- TBC1D5 (TBC1 domain family member 5)
- FERMT2 (FERM domain containing kindlin 2)
- CNOT2 (CCR4-NOT transcription complex subunit 2)
- SLC38A2 (solute carrier family 38 member 2)
- FNBP1L (formin binding protein 1 like)
- SREK1 (splicing regulatory glutamic acid and lysine rich protein 1)
- KPNB1 (karyopherin subunit beta 1)
- ARHGEF28 (Rho guanine nucleotide exchange factor 28)
- RPL15 (ribosomal protein L15)
- FBXW11 (F-box and WD repeat domain containing 11)
- LRCH3 (leucine rich repeats and calponin homology domain containing 3)
- FMNL2 (formin like 2)
- APOLD1 (apolipoprotein L domain containing 1)
- BRD4 (bromodomain containing 4)
- RBPJ (recombination signal binding protein for immunoglobulin kappa J region)
- POTEF (POTE ankyrin domain family member F)
- ATM (ATM serine/threonine kinase)
- RPL12 (ribosomal protein L12)
- FMN1 (formin 1)
- MYO9B (myosin IXB)
- MIS18BP1 (MIS18 binding protein 1)
- TMSB10 (thymosin beta 10)
- PDGFA (platelet derived growth factor subunit A)
- ARHGAP35 (Rho GTPase activating protein 35)
